Gene set: LJP006 HME1 3H-BI-2536-1.11
Species: Homo sapiens
Database: Enrichr library LINCS L1000 Chem Pert
Set type: genes differentially expressed after treatment with a drug or compound
Resource: https://clue.io/

Up-regulated or higher (66):
- H2BC7 (H2B clustered histone 7)
- HOMER2 (homer scaffold protein 2)
- H1-2 (H1.2 linker histone, cluster member)
- INSIG1 (insulin induced gene 1)
- GPX2 (glutathione peroxidase 2)
- FOSB (FosB proto-oncogene, AP-1 transcription factor subunit)
- PSPH (phosphoserine phosphatase)
- CDKN1A (cyclin dependent kinase inhibitor 1A)
- EGR1 (early growth response 1)
- AKR1B10 (aldo-keto reductase family 1 member B10)
- HSPA1A (heat shock protein family A (Hsp70) member 1A)
- ROBO1 (roundabout guidance receptor 1)
- GEM (GTP binding protein overexpressed in skeletal muscle)
- SIK1 (salt inducible kinase 1)
- NELL2 (neural EGFL like 2)
- HSP90B1 (heat shock protein 90 beta family member 1)
- IFI30 (IFI30 lysosomal thiol reductase)
- H2AC6 (H2A clustered histone 6)
- DNAJB1 (DnaJ heat shock protein family (Hsp40) member B1)
- ITM2A (integral membrane protein 2A)
- IFI27 (interferon alpha inducible protein 27)
- CPVL (carboxypeptidase vitellogenic like)
- ENC1 (ectodermal-neural cortex 1)
- TNFSF10 (TNF superfamily member 10)
- DMBT1 (deleted in malignant brain tumors 1)
- BHLHE40 (basic helix-loop-helix family member e40)
- PRKAR2B (protein kinase cAMP-dependent type II regulatory subunit beta)
- H2BC4 (H2B clustered histone 4)
- TESC (tescalcin)
- H2BC12L (H2B clustered histone 12 like)
- CTH (cystathionine gamma-lyase)
- BTG2 (BTG anti-proliferation factor 2)
- LGALS3BP (galectin 3 binding protein)
- EGR3 (early growth response 3)
- PLK2 (polo like kinase 2)
- HSPA6 (heat shock protein family A (Hsp70) member 6)
- H2BC5 (H2B clustered histone 5)
- IER3 (immediate early response 3)
- CFH (complement factor H)
- CCL5 (C-C motif chemokine ligand 5)
- ZFP36 (ZFP36 zinc finger CCCH-type)
- F2RL1 (F2R like trypsin receptor 1)
- ATP1B1 (ATPase Na+/K+ transporting subunit beta 1)
- IL32 (interleukin 32)
- ATF3 (activating transcription factor 3)
- SCPEP1 (serine carboxypeptidase 1)
- TSPAN13 (tetraspanin 13)
- NMU (neuromedin U)
- PROS1 (protein S)
- CEMIP2 (cell migration inducing hyaluronidase 2)
- H2BC21 (H2B clustered histone 21)
- ISG15 (ISG15 ubiquitin like modifier)
- SERPINA3 (serpin family A member 3)
- IFITM1 (interferon induced transmembrane protein 1)
- GADD45B (growth arrest and DNA damage inducible beta)
- SLC25A4 (solute carrier family 25 member 4)
- KIF2C (kinesin family member 2C)
- PMAIP1 (phorbol-12-myristate-13-acetate-induced protein 1)
- NR4A1 (nuclear receptor subfamily 4 group A member 1)
- MTUS1 (microtubule associated scaffold protein 1)
- KLF4 (KLF transcription factor 4)
- IER5 (immediate early response 5)
- BAMBI (BMP and activin membrane bound inhibitor)
- KLHL21 (kelch like family member 21)
- SLPI (secretory leukocyte peptidase inhibitor)
- NPTX2 (neuronal pentraxin 2)

Down-regulated or lower (42):
- AKT3 (AKT serine/threonine kinase 3)
- BASP1 (brain abundant membrane attached signal protein 1)
- BEX1 (brain expressed X-linked 1)
- BHLHE41 (basic helix-loop-helix family member e41)
- BIRC2 (baculoviral IAP repeat containing 2)
- CALB1 (calbindin 1)
- CHD7 (chromodomain helicase DNA binding protein 7)
- EGFR (epidermal growth factor receptor)
- EPB41L3 (erythrocyte membrane protein band 4.1 like 3)
- JADE2 (jade family PHD finger 2)
- KCTD12 (potassium channel tetramerization domain containing 12)
- KEAP1 (kelch like ECH associated protein 1)
- MARCKS (myristoylated alanine rich protein kinase C substrate)
- MME (membrane metalloendopeptidase)
- MS4A3 (membrane spanning 4-domains A3)
- NR2F6 (nuclear receptor subfamily 2 group F member 6)
- PARP2 (poly(ADP-ribose) polymerase 2)
- PDZK1 (PDZ domain containing 1)
- RAB11FIP2 (RAB11 family interacting protein 2)
- RAD23B (RAD23 nucleotide excision repair protein B)
- RNASE2 (ribonuclease A family member 2)
- RNASE3 (ribonuclease A family member 3)
- RPL27A (ribosomal protein L27a)
- RREB1 (ras responsive element binding protein 1)
- RTN1 (reticulon 1)
- S100A12 (S100 calcium binding protein A12)
- SCG5 (secretogranin V)
- SCGB2A2 (secretoglobin family 2A member 2)
- SERPINB2 (serpin family B member 2)
- SLC16A3 (solute carrier family 16 member 3)
- SLC27A2 (solute carrier family 27 member 2)
- SLC39A8 (solute carrier family 39 member 8)
- SNAP25 (synaptosome associated protein 25)
- SPOCK1 (SPARC (osteonectin), cwcv and kazal like domains proteoglycan 1)
- SPRY2 (sprouty RTK signaling antagonist 2)
- SRI (sorcin)
- TCERG1 (transcription elongation regulator 1)
- TFF1 (trefoil factor 1)
- TGFBI (transforming growth factor beta induced)
- TNFAIP6 (TNF alpha induced protein 6)
- TNIP1 (TNFAIP3 interacting protein 1)
- YWHAE (tyrosine 3-monooxygenase/tryptophan 5-monooxygenase activation protein epsilon)
